# Genes Up-Regulated In Microglia Of ALS Model Mice PMID26001565

Organism: Mus musculus
Source: Enrichr library HDSigDB Mouse 2021
Set type: gene signatures collected for Huntington's disease research
Resource: https://www.hdinhd.org/

Genes (130):
- Plk2 (polo like kinase 2)
- Chst11 (carbohydrate sulfotransferase 11)
- Siglecl2 (Siglec family like 2)
- Msr1 (macrophage scavenger receptor 1)
- Aplp2 (amyloid beta precursor-like protein 2)
- Cep55 (centrosomal protein 55)
- Rell1 (RELT-like 1)
- Ccna2 (cyclin A2)
- Hif1a (hypoxia inducible factor 1, alpha subunit)
- C3 (complement component 3)
- Ch25h (cholesterol 25-hydroxylase)
- Cybb (cytochrome b-245, beta polypeptide)
- Spp1 (secreted phosphoprotein 1)
- Axl (AXL receptor tyrosine kinase)
- Dab2 (disabled 2, mitogen-responsive phosphoprotein)
- Iqgap1 (IQ motif containing GTPase activating protein 1)
- Rpsa (ribosomal protein SA)
- Mmp12 (matrix metallopeptidase 12)
- Lgals3bp (lectin, galactoside-binding, soluble, 3 binding protein)
- Adam8 (a disintegrin and metallopeptidase domain 8)
- Cxcr4 (C-X-C motif chemokine receptor 4)
- Plau (plasminogen activator, urokinase)
- Tmem51 (transmembrane protein 51)
- Mdfic (MyoD family inhibitor domain containing)
- Rap2b (RAP2B, member of RAS oncogene family)
- Cd69 (CD69 antigen)
- Anxa2 (annexin A2)
- Ctsb (cathepsin B)
- Htatip2 (HIV-1 Tat interactive protein 2)
- Actr3b (ARP3 actin-related protein 3B)
- Cd63 (CD63 antigen)
- Igf2r (insulin-like growth factor 2 receptor)
- Clec4d (C-type lectin domain family 4, member d)
- Postn (periostin, osteoblast specific factor)
- Itga5 (integrin alpha 5 (fibronectin receptor alpha))
- Cd9 (CD9 antigen)
- Timeless (timeless circadian clock 1)
- Cspg4 (chondroitin sulfate proteoglycan 4)
- Baiap2l2 (BAI1-associated protein 2-like 2)
- Capg (capping actin protein, gelsolin like)
- Gpnmb (glycoprotein (transmembrane) nmb)
- Cd68 (CD68 antigen)
- Stmn1 (stathmin 1)
- Kcnj2 (potassium inwardly-rectifying channel, subfamily J, member 2)
- Cd44 (CD44 antigen)
- Cstb (cystatin B)
- Clec7a (C-type lectin domain family 7, member a)
- F2r (coagulation factor II thrombin receptor)
- Fgr (FGR proto-oncogene, Src family tyrosine kinase)
- Ass1 (argininosuccinate synthetase 1)
- Nek2 (NIMA (never in mitosis gene a)-related expressed kinase 2)
- Lgals3 (lectin, galactose binding, soluble 3)
- Jag1 (jagged 1)
- C5ar1 (complement component 5a receptor 1)
- Gykl1 (glycerol kinase-like 1)
- Anpep (alanyl aminopeptidase, membrane)
- Grn (granulin)
- Lox (lysyl oxidase)
- Il27ra (interleukin 27 receptor, alpha)
- Abcg1 (ATP binding cassette subfamily G member 1)
- Cd52 (CD52 antigen)
- Atp6v1a (ATPase, H+ transporting, lysosomal V1 subunit A)
- Ccnb2 (cyclin B2)
- Cryaa (crystallin, alpha A)
- Cd36 (CD36 molecule)
- Abca1 (ATP-binding cassette, sub-family A member 1)
- Rai14 (retinoic acid induced 14)
- Rassf3 (Ras association (RalGDS/AF-6) domain family member 3)
- Gas7 (growth arrest specific 7)
- Lmnb1 (lamin B1)
- Rgs16 (regulator of G-protein signaling 16)
- Pgk1 (phosphoglycerate kinase 1)
- Fmr1nb (Fmr1 neighbor)
- Igf1 (insulin-like growth factor 1)
- Lmna (lamin A)
- Cxcl16 (C-X-C motif chemokine ligand 16)
- Gpx3 (glutathione peroxidase 3)
- Slc43a3 (solute carrier family 43, member 3)
- Npc2 (NPC intracellular cholesterol transporter 2)
- Ctsd (cathepsin D)
- Gnat3 (G protein subunit alpha transducin 3)
- Lgals1 (lectin, galactose binding, soluble 1)
- Ms4a7 (membrane-spanning 4-domains, subfamily A, member 7)
- Anxa5 (annexin A5)
- Fxyd6 (FXYD domain-containing ion transport regulator 6)
- Csf1 (colony stimulating factor 1 (macrophage))
- Slc2a6 (solute carrier family 2 (facilitated glucose transporter), member 6)
- Flt1 (FMS-like tyrosine kinase 1)
- Rasgef1b (RasGEF domain family, member 1B)
- Vim (vimentin)
- Bcar3 (breast cancer anti-estrogen resistance 3)
- Cxcl13 (C-X-C motif chemokine ligand 13)
- Fabp5 (fatty acid binding protein 5, epidermal)
- Igfbp5 (insulin-like growth factor binding protein 5)
- Sh3pxd2b (SH3 and PX domains 2B)
- Rftn1 (raftlin lipid raft linker 1)
- Cd300lb (CD300 molecule like family member B)
- Cd5l (CD5 antigen-like)
- Timd4 (T cell immunoglobulin and mucin domain containing 4)
- Apoe (apolipoprotein E)
- Cenpe (centromere protein E)
- Mcoln2 (mucolipin 2)
- Clec12a (C-type lectin domain family 12, member a)
- Cst7 (cystatin F (leukocystatin))
- Atp1a3 (ATPase, Na+/K+ transporting, alpha 3 polypeptide)
- Nes (nestin)
- Hpse (heparanase)
- Trpc4 (transient receptor potential cation channel, subfamily C, member 4)
- Fth1 (ferritin heavy polypeptide 1)
- Srxn1 (sulfiredoxin 1 homolog (S. cerevisiae))
- Rab7b (RAB7B, member RAS oncogene family)
- Clic4 (chloride intracellular channel 4)
- Fxyd5 (FXYD domain-containing ion transport regulator 5)
- Gltp (glycolipid transfer protein)
- Plxnc1 (plexin C1)
- Vat1 (vesicle amine transport 1)
- Galnt6 (polypeptide N-acetylgalactosaminyltransferase 6)
- Xylt1 (xylosyltransferase 1)
- Pygl (liver glycogen phosphorylase)
- Itgax (integrin alpha X)
- Ptger4 (prostaglandin E receptor 4 (subtype EP4))
- Pld3 (phospholipase D family member 3)
- Psat1 (phosphoserine aminotransferase 1)
- Cxcl14 (C-X-C motif chemokine ligand 14)
- Apbb2 (amyloid beta precursor protein binding family B member 2)
- Cxcl3 (C-X-C motif chemokine ligand 3)
- Fabp3 (fatty acid binding protein 3, muscle and heart)
- Trps1 (transcriptional repressor GATA binding 1)
- Atf5 (activating transcription factor 5)
- Apoc1 (apolipoprotein C-I)

Study: PMID:26001565
